# S1pr2 KO mouse GSE7191 sample 2524

Organism: Mus musculus
Source: Enrichr library Gene Perturbations from GEO
Set type: genes differentially expressed after knockdown, knockout, mutation or overexpression of the named gene
Resource: http://www.ncbi.nlm.nih.gov/geo/

Up-regulated or higher (345):
Chchd10, Htra1, Tuba1a, Cadm1, Gabbr1, Cacng2, Hsp90b1, Reep5, Nfix, Sez6l, Git1, Map1lc3a, Sec16a, Pafah1b1, Atp2b2, Sgpp1, Tspan5, Cacna2d3, H1f0, Unc50, Npy, Ubtf, Pkm, Aatk, Cplx1,
Smap2, Epn1, Rxrb, Jtb, Ncdn, Smarca4, Ddx39b, Hnrnph1, Cacnb3, Anxa11, Cdipt, Trim28, Rraga, U2af2, Anapc11, Rtn1, Dctn1, Mapk8ip1, Septin5, Yif1a, Mobp, Eno1b, Chpf, Ncor1, Dmtn,
Grik5, Tyro3, Rnf112, Ttr, Sem1, Ehmt2, Atxn7l3, Wbp2, Prkce, Pfkm, Atxn7l3b, Tomm34, Zfp385a, Polr2m, Tle5, Csnk1a1, Slc22a17, Ina, Klc2, Grb2, Grin2b, Cdk5r1, Grin1, Pus1, B4galt2,
Ptprs, Rbx1, Slc32a1, Cox7a2, 2900097C17RIK, Abr, Laptm4a, Nfic, Atp9a, Atp6v0a1, Vsnl1, Dync1h1, Utp3, Pabpn1, Cyb561, Ncor2, Pfkl, Trim46, Plppr2, Mt2, Syngr1, Tpt1, Ubqln1, Nrgn, Zfpm1,
Fxyd7, Eno2, Gaa, Gabarapl1, Retreg2, Ptp4a3, Ap2b1, Ly6c1, Prkaca, Mt1, Ackr1, Ap1s1, Camk2b, Gpc1, Wfs1, Cystm1, Psmd8, Atp1a2, Zdhhc14, Znrf1, Sult4a1, Wdr83os, Gpr37l1, Apod, Cnih2,
Pcdha2, Ptov1, A4galt, Cdk2ap1, Smarcd1, Hspa8, Sod1, Oxct1, GM19558, Erdr1x, Calm3, Fkbp1a, Atp1b2, Capn5, Pgk1, Extl3, Tuba4a, Pura, Bsn, Mgll, Rbm42, Cplx2, Arpc4, Ankrd13c, Rrp1,
Myadm, Tmem38b, Ly6a, Cpe, Scd2, Pde1b, Sptbn2, Nomo1, Hsph1, Actb, Gm10845, Lmo4, Nefm, Mbtps1, Bbln, Mypop, Scn1b, Psap, Leng8, Arf3, Ahcyl1, Ckb, Ei24, Rnasek, Eef2,
Spred2, Nudt3, Gpr162, Psme3, Pea15a, Vamp2, Abcg1, Cst3, Arhgef25, Stx1a, Palm, Dlg4, Il11ra3, Bsg, Lamp1, Akt2, Ap2a1, Lypla2, Mapk6, Slc7a5, Pfn2, Adam15, Hspd1, Hnrnpm, Ywhab,
Rnf208, Fcho1, Cox6c, Hipk2, Septin9, Atp13a2, Sncb, Gria1, Tspan7, Tubb5, Ly6e, Stxbp1, Csnk1g2, Arl6ip1, Bcat1, Itm2c, Cic, Olfm1, Inpp4a, Tubb4a, Rere, Mlf2, Sdc4, Septin11, Ccnt1,
Gria2, Hivep2, Dnajb11, Ogdh, Spock1, Abca2, Nucleolin, Tmem259, Ppp2r1a, Dctn3, Trp53inp2, Zfr2, Scn8a, Praf2, Adgrb1, Ndufs2, Hspa5, Ap2m1, Add1, Arl2bp, Mgp, Cdk16, Snx3, Dnaaf10, Spock2,
Hdgf, Gsk3a, Igf1r, Tef, Fbxw7, Grina, Anxa6, Rhob, Nfe2l1, Rangap1, Adgrl1, Mrfap1, Senp3, Ly6h, Gnb1, Pigs, Eef1a2, Mt3, Calm1, Klf13, Rab11b, Clptm1, Atp6v0b, Nell2, Arhgdia,
Mat2a, Penk, Psmd9, Ptprn, Cx3cl1, Kcnq2, Rps6ka2, Ywhag, Pisd, Hbb-b1, Capns1, Nptx2, Samd4b, Aamp, Scoc, Fmnl1, Ubr4, Rfng, Cd99, Dkk3, Tsc22d4, Fscn1, Tubb3, Ptms, Tnp1,
Ctnnd2, Pcbp2, Pnkd, Cacna1a, Hpca, Suclg1, Nnat, Prkcg, Skic8, Pcsk1n, Pacsin1, Pdxk, Nacc2, Gabarap, Baiap2, Dnajb6, D030056L22Rik, Gnl1, Selenbp2, Ilrun, Rab2a, Islr, Pcdhga10, Arf5, Apbb1, Rap1gds1,
Ywhah, Tuba1b, Cfl1, Atp6v1b2, Timm23, Icam5, Nsg2, Aldoa, Abhd16a, Nptx1, Ntsr2, Igf2, Ypel3, Dnm1, Kcna1, Coro2b, Snu13, Arf1, Thy1

Down-regulated or lower (255):
Aco2, Actg1, AI314180, AI413582, Akr1a1, Aldoc, Ank, Ankrd33b, Ap4s1, App, Arfgap2, Arhgef7, Atp5f1a, Atp5f1c, Atp5mj, Atp5po, Atp6v0c, Atp6v0e2, Atp6v1d, Atp6v1e1, B4galt1, Basp1, Bhlhe40, Brox, Btf3,
Btg2, Bud31, Cadps, Calm2, Cdk5, Cirbp, Clip1, Clk1, Cltc, Cnbp, Coa3, Cog6, Cox5b, Cox6a1, Cox7c, Cript, Ctdsp2, Ctss, Cyc1, Ddit4, Dennd5a, Dnaja1, Dnajb1, Dstn, Dusp1,
Dynll1, Dynlt1a, Eef1a1, Egr1, Egr2, Eif1, Eif3k, Eif4a2, Elob, Epn2, Fdft1, Fos, Fosb, Foxo3, Frmd6, Ftl1-ps2, Rufy3, Fyn, Gadd45b, Gadd45g, Glrb, Gm10221, Gm15772, Gm6570, Gnas,
Gnb2, Gng10, Gng3, Gpi1, Gps1, Gstp1, H2-T18, H2ac6, Hif1a, Higd2a, Hint1, Hk1, Hmgn1, Hp1bp3, Hsbp1, Hsp90ab1, Junb, Jund, Kalrn, Klf10, Lsm7, Macf1, Maged1, Mapk8ip3, Marchf6,
Matr3, Mcrs1, Mef2d, Meg3, Mfge8, Mgst3, Midn, Morf4l1, Morf4l2, Mrps24, Mtpn, Mvd, Mxd4, Myl12a, Myl12b, Nab2, Nap1l2, Napa, Nckap1, Ndfip1, Ndn, Ndufb2, Ndufb3, Ndufb5, Ndufs3,
Nisch, Nop10, Nr4a1, Nrep, Nsf, Oaz1-ps, Ogfr, Pdha1, Per1, Pim3, Pja1, Plat, Plekhb2, Plk2, Plk3, Plp1, Plxnd1, Ppp2r2b, Ppp2r5c, Ppp3r1, Prepl, Prkacb, Prkar1b, Psma3, Psma6,
Psmb3, Ptgds, Ptpn1, Qdpr, R3hdm1, Rab5a, Rabac1, Rac1, Rbm3, Rnf10, Rnf11, Rnf14, Rnf141, Rnf145, Rpl10, Rpl10a, Rpl13, Rpl18, Rpl21, Rpl22l1, Rpl23a, Rpl27a, Rpl27a-ps4, Rpl28, Rpl3,
Rpl34, Rpl36, Rpl37, Rpl37a, Rpl5, Rpl6, Rpl7a, Rpl8, Rplp0, Rplp1, Rps11, Rps15a, Rps16-ps2, Rps17, Rps2, Rps23, Rps24, Rps26, Rps27a, Rps27rt, Rps28, Rps3, Rps3a1, Rps5, Rps6,
Rps6ka4, Rps7, Rsrp1, Scn1a, Scx, Sdhb, Selenof, Septin4, Septin7, Serpini1, Sgk1, Siah2, Slc12a2, Slc25a4, Slc4a3, Smdt1, Snap25, Snrpb, Snrpd2, Snx10, Sparcl1, Sptbn1, Sqle, Stk40, Stmn1,
Sumo3, Tab2, Taf9-ps, Tagln3, Tbc1d24, Tbr1, Tff1, Thra, Tmem119, Tmod3, Tmsb4x, Tnrc6a, Tprg1l, Trappc2l, Ttc3, Tuba1c, Ubb, Ubc, Ubl5, Uqcc2, Uqcr10, Uqcrc2, Uqcrh, Uqcrq, Usp2,
Vps28, Vps29, Zmat3, Zmiz2, Zwint

Study: GSE7191
